Gene list: CPC006 SW948 6H-pp-110-22.2
Species: Homo sapiens
Database: Enrichr library LINCS L1000 Chem Pert
Set type: genes differentially expressed after treatment with a drug or compound
Resource: https://clue.io/

Up-regulated or higher (80):
NRXN2, PPIA, ADGRG1, IMPDH1, EPS15, P2RY14, IDUA, ADA, COCH, IRF7, CEND1, ARHGAP19, IL22RA1, KCNJ12, TGFBR2, KIF18B, ITCH, KDM5B, DIMT1, RBCK1, HACL2, HMGA2, QKI, HUNK, ULK2,
EYA2, ZNHIT2, ATP6V0E1, COX7C, ZNF783, ADD3, AGK, LOC145678, RTN3, PATJ, WSB1, PRKCI, KAT8, CLCNKB, ADK, PRNP, H1-10, DHX38, IDH3A, HTR5A, HSPA1L, CCP110, AP3B1, OR1D2, NRP1,
SYNRG, IBTK, PRR14, CMAS, NOX4, RGS9, KDELR2, DTX2, PPFIBP2, NEU2, PSMB5, CPA2, TCF12, ZNHIT6, ABI2, ZNF473, PRMT8, DCAF11, CSK, KDM4A, SNHG20, COL4A3, MTMR7, LAMP2, IL17RC,
EDEM1, IGFALS, DYNC1LI2, PDE4DIP, PTPN21

Down-regulated or lower (86):
GRIN2C, ACTG1, DKFZP547G183, FUT9, ACTC1, SLC35F6, EIF4E2, HGFAC, BNC2, DIAPH1, DEPDC5, GPR135, HFE, RPL39L, BCAN, ZNF586, DSG2, CMPK1, CCL5, VGLL4, SCP2, AMZ2, NUP160, DNAJC1, SH3BP5,
FGF20, HSPH1, FGF5, HCG4, EXOC3, CD2BP2, EML3, CA12, IGF2R, AMT, FAM13A, RPL18, IGHM, GP2, A1CF, CENPC, ANKRD36BP2, FBN1, CCR9, GABRR2, EHMT1, ARRB2, NAXD, COBLL1, PLXND1,
EED, TCERG1, SIKE1, FOXO1, ABHD2, ATP2B2, CCNF, GGA1, HNRNPL, ILK, MELK, SBSPON, PTK2B, CACNB1, CCND3, CPNE3, RETREG2, CHI3L1, BEND5, KLHL21, RAI14, CHMP6, ANGPTL2, CNTLN, HLA-DRA,
RXYLT1, HADHA, NPC1, BMP1, ESRRA, CNTN1, NFE2L2, NIPSNAP1, YJU2, ANXA11, QTMAN
